Organism: Homo sapiens
Source: Harmonizome dataset LINCS L1000 CMAP Signatures of Differentially Expressed Genes for Small Molecules
Set type: small molecule perturbation
Association: gene-small molecule associations by differential expression of gene following small molecule perturbation
Measurement: gene expression by L1000 assay

Increased expression (99):
- 1060P11.3
- ACKR3 (atypical chemokine receptor 3)
- ANGPT1 (angiopoietin 1)
- ANXA4 (annexin A4)
- ASAH1 (N-acylsphingosine amidohydrolase 1)
- ASPN (asporin)
- ASS1 (argininosuccinate synthase 1)
- ATF3 (activating transcription factor 3)
- BEX4 (brain expressed X-linked 4)
- BST2 (bone marrow stromal cell antigen 2)
- C1RL (complement C1r subcomponent like)
- CCND2 (cyclin D2)
- CCNG1 (cyclin G1)
- CD55 (CD55 molecule (Cromer blood group))
- CD74 (CD74 molecule)
- CDKN1A (cyclin dependent kinase inhibitor 1A)
- CES2 (carboxylesterase 2)
- CFB (complement factor B)
- CHI3L1 (chitinase 3 like 1)
- CLEC7A (C-type lectin domain containing 7A)
- CTSK (cathepsin K)
- CTSS (cathepsin S)
- CXCL10 (C-X-C motif chemokine ligand 10)
- DCN (decorin)
- DDB2 (damage specific DNA binding protein 2)
- DPM3 (dolichyl-phosphate mannosyltransferase subunit 3, regulatory)
- EFNA1 (ephrin A1)
- EPHA3 (EPH receptor A3)
- FAS (Fas cell surface death receptor)
- FBLN1 (fibulin 1)
- FDXR (ferredoxin reductase)
- FTH1 (ferritin heavy chain 1)
- GBP2 (guanylate binding protein 2)
- GOLGA8A (golgin A8 family member A)
- GSN (gelsolin)
- H2AC6 (H2A clustered histone 6)
- H2BC12 (H2B clustered histone 12)
- H2BC5 (H2B clustered histone 5)
- HLA-DPA1 (major histocompatibility complex, class II, DP alpha 1)
- HLA-DRA (major histocompatibility complex, class II, DR alpha)
- HLA-DRB1 (major histocompatibility complex, class II, DR beta 1)
- ICAM1 (intercellular adhesion molecule 1)
- IFI6 (interferon alpha inducible protein 6)
- IFIT3 (interferon induced protein with tetratricopeptide repeats 3)
- IFITM1 (interferon induced transmembrane protein 1)
- ISG15 (ISG15 ubiquitin like modifier)
- KAT2B (lysine acetyltransferase 2B)
- LGALS3BP (galectin 3 binding protein)
- LRRN3 (leucine rich repeat neuronal 3)
- LXN (latexin)
- MAF (MAF bZIP transcription factor)
- MMP11 (matrix metallopeptidase 11)
- MTSS1 (MTSS I-BAR domain containing 1)
- MXRA5 (matrix remodeling associated 5)
- NEAT1 (nuclear paraspeckle assembly transcript 1)
- NR4A2 (nuclear receptor subfamily 4 group A member 2)
- NUPR1 (nuclear protein 1, transcriptional regulator)
- ORAI3 (ORAI calcium release-activated calcium modulator 3)
- PAM (peptidylglycine alpha-amidating monooxygenase)
- PBXIP1 (PBX homeobox interacting protein 1)
- PDZRN3 (PDZ domain containing ring finger 3)
- PEG3 (paternally expressed 3)
- PROS1 (protein S)
- PRUNE2 (prune homolog 2 with BCH domain)
- PTN (pleiotrophin)
- PYCARD (PYD and CARD domain containing)
- RGS1 (regulator of G protein signaling 1)
- RPL31 (ribosomal protein L31)
- RPS27L (ribosomal protein S27 like)
- SAT1 (spermidine/spermine N1-acetyltransferase 1)
- SCGB2A1 (secretoglobin family 2A member 1)
- SCNN1A (sodium channel epithelial 1 subunit alpha)
- SCRG1 (stimulator of chondrogenesis 1)
- SELENBP1 (selenium binding protein 1)
- SERPINF1 (serpin family F member 1)
- SESN1 (sestrin 1)
- SFRP4 (secreted frizzled related protein 4)
- SH3BGRL (SH3 domain binding glutamate rich protein like)
- SLC67A1 (solute carrier family 67 member 1)
- SLC6A8 (solute carrier family 6 member 8)
- SNAI2 (snail family transcriptional repressor 2)
- SPG11 (SPG11 vesicle trafficking associated, spatacsin)
- SPP1 (secreted phosphoprotein 1)
- SSPN (sarcospan)
- ST6GALNAC2 (ST6 N-acetylgalactosaminide alpha-2,6-sialyltransferase 2)
- SULF1 (sulfatase 1)
- TMT1A (thiol methyltransferase 1A)
- TOB1 (transducer of ERBB2, 1)
- TPD52L1 (TPD52 like 1)
- TPP1 (tripeptidyl peptidase 1)
- TRAF5 (TNF receptor associated factor 5)
- TRD (T cell receptor delta locus)
- TRDV3 (T cell receptor delta variable 3)
- TRIM2 (tripartite motif containing 2)
- TRIM22 (tripartite motif containing 22)
- TSPAN31 (tetraspanin 31)
- VPS13C (vacuolar protein sorting 13 homolog C)
- WFDC1 (WAP four-disulfide core domain 1)
- ZMAT3 (zinc finger matrin-type 3)

Decreased expression (124):
- SFPQ (splicing factor proline and glutamine rich)
- RRM2 (ribonucleotide reductase regulatory subunit M2)
- DBF4 (DBF4-CDC7 kinase regulatory subunit)
- TACC3 (transforming acidic coiled-coil containing protein 3)
- CSTA (cystatin A)
- HMGB1 (high mobility group box 1)
- UCK2 (uridine-cytidine kinase 2)
- MAD2L1 (mitotic arrest deficient 2 like 1)
- EZH2 (enhancer of zeste 2 polycomb repressive complex 2 subunit)
- STMN1 (stathmin 1)
- SMC2 (structural maintenance of chromosomes 2)
- CEP55 (centrosomal protein 55)
- DTL (denticleless E3 ubiquitin protein ligase adapter)
- BUB1 (BUB1 mitotic checkpoint serine/threonine kinase)
- GINS1 (GINS complex subunit 1)
- MCM5 (minichromosome maintenance complex component 5)
- PRC1 (protein regulator of cytokinesis 1)
- KIF18B (kinesin family member 18B)
- NUP85 (nucleoporin 85)
- APOBEC3B (apolipoprotein B mRNA editing enzyme catalytic subunit 3B)
- CENPF (centromere protein F)
- TIMELESS (timeless circadian regulator)
- GINS2 (GINS complex subunit 2)
- MKI67 (marker of proliferation Ki-67)
- FABP5 (fatty acid binding protein 5)
- DSCC1 (DNA replication and sister chromatid cohesion 1)
- SNRPB (small nuclear ribonucleoprotein polypeptides B and B1)
- SHCBP1 (SHC binding and spindle associated 1)
- TCL1A (TCL1 family AKT coactivator A)
- H2AZ1 (H2A.Z variant histone 1)
- KIF15 (kinesin family member 15)
- MCM10 (minichromosome maintenance 10 replication initiation factor)
- MCM4 (minichromosome maintenance complex component 4)
- AURKB (aurora kinase B)
- DKK1 (dickkopf Wnt signaling pathway inhibitor 1)
- FOSL1 (FOS like 1, AP-1 transcription factor subunit)
- ASPM (assembly factor for spindle microtubules)
- CENPA (centromere protein A)
- BOP1 (BOP1 ribosomal biogenesis factor)
- HJURP (Holliday junction recognition protein)
- FBXO5 (F-box protein 5)
- VRK1 (VRK serine/threonine kinase 1)
- CDC45 (cell division cycle 45)
- LTF (lactotransferrin)
- CDK1 (cyclin dependent kinase 1)
- CDC6 (cell division cycle 6)
- UBE2S (ubiquitin conjugating enzyme E2 S)
- CDC42 (cell division cycle 42)
- YKT6 (YKT6 vesicular SNARE protein)
- MYBL1 (MYB proto-oncogene like 1)
- DLGAP5 (DLG associated protein 5)
- ATAD2 (ATPase family AAA domain containing 2)
- TPX2 (TPX2 microtubule nucleation factor)
- CENPE (centromere protein E)
- NRGN (neurogranin)
- RFC2 (replication factor C subunit 2)
- TTK (TTK protein kinase)
- MCM7 (minichromosome maintenance complex component 7)
- CIT (citron rho-interacting serine/threonine kinase)
- MCM3 (minichromosome maintenance complex component 3)
- NEIL3 (nei like DNA glycosylase 3)
- MALL (mal, T cell differentiation protein like)
- MCM6 (minichromosome maintenance complex component 6)
- GPER1 (G protein-coupled estrogen receptor 1)
- SRSF3 (serine and arginine rich splicing factor 3)
- SPC25 (SPC25 component of NDC80 kinetochore complex)
- CCNF (cyclin F)
- CENPU (centromere protein U)
- NCAPH (non-SMC condensin I complex subunit H)
- TUBB (tubulin beta class I)
- NCAPG2 (non-SMC condensin II complex subunit G2)
- BRCA1 (BRCA1 DNA repair associated)
- UBE2C (ubiquitin conjugating enzyme E2 C)
- CDC20 (cell division cycle 20)
- LMNB1 (lamin B1)
- CDCA8 (cell division cycle associated 8)
- GUCY1A1 (guanylate cyclase 1 soluble subunit alpha 1)
- KIF4A (kinesin family member 4A)
- IGFBP4 (insulin like growth factor binding protein 4)
- TPM4 (tropomyosin 4)
- MCM2 (minichromosome maintenance complex component 2)
- SUV39H1 (SUV39H1 histone lysine methyltransferase)
- RAD51AP1 (RAD51 associated protein 1)
- CDC25B (cell division cycle 25B)
- TUBA4A (tubulin alpha 4a)
- TOP2A (DNA topoisomerase II alpha)
- TRIP13 (thyroid hormone receptor interactor 13)
- EXO1 (exonuclease 1)
- CHEK1 (checkpoint kinase 1)
- NCAPG (non-SMC condensin I complex subunit G)
- LAMP5 (lysosome associated membrane protein 5)
- ZWINT (ZW10 interacting kinetochore protein)
- ANP32E (acidic nuclear phosphoprotein 32 family member E)
- RFC5 (replication factor C subunit 5)
- TUBB6 (tubulin beta 6 class V)
- RAD51 (RAD51 recombinase)
- KIF14 (kinesin family member 14)
- PUF60 (poly(U) binding splicing factor 60)
- RFWD3 (ring finger and WD repeat domain 3)
- ASF1B (anti-silencing function 1B histone chaperone)
- SRSF7 (serine and arginine rich splicing factor 7)
- FOXM1 (forkhead box M1)
- JPT1 (Jupiter microtubule associated homolog 1)
- AURKA (aurora kinase A)
- ECT2 (epithelial cell transforming 2)
- RACGAP1 (Rac GTPase activating protein 1)
- CDC25A (cell division cycle 25A)
- LMNB2 (lamin B2)
- KIF11 (kinesin family member 11)
- PFKP (phosphofructokinase, platelet)
- CHEK2 (checkpoint kinase 2)
- ESPL1 (extra spindle pole bodies like 1, separase)
- PLK1 (polo like kinase 1)
- FEN1 (flap structure-specific endonuclease 1)
- GTSE1 (G2 and S-phase expressed 1)
- STIL (STIL centriolar assembly protein)
- BUB1B (BUB1 mitotic checkpoint serine/threonine kinase B)
- CDKN3 (cyclin dependent kinase inhibitor 3)
- CCNA2 (cyclin A2)
- HMGB2 (high mobility group box 2)
- BIRC5 (baculoviral IAP repeat containing 5)
- IGFBP3 (insulin like growth factor binding protein 3)
- TMPO (thymopoietin)
- SMC4 (structural maintenance of chromosomes 4)

Gene set: BRD-K03449891_foretinib_A375_24_h_1.11_um
